Flumatinib (mesylate)_A-172
Homo sapiens, Harmonizome dataset Tahoe Therapeutics Tahoe 100M Perturbation Atlas

Flumatinib (mesylate) perturbation in A-172 cell line (Tahoe Therapeutics)

Set type: drug perturbation
Association: gene-drug perturbation associations by differential expression of gene following drug perturbation
Measurement: gene expression by RNA-seq

Increased expression (100):
ABCA1, TRIO, SPARC, MYH9, SERPINE1, KCNMA1, AKAP12, SPTBN1, HSP90AB1, TNIP1, ATP13A3, APP, FLNB, NFE2L1, FLNA, NAV2, DST, PLEC, AKT3, PGK1, KLF7, LOXL2, PKM, NDRG1, YWHAG,
SRRM2, TPM3, YWHAQ, NCOR2, COL5A1, VIM, SPTAN1, EEF2, PALM2AKAP2, CALR, BNIP3L, ITPR3, TPM4, MSN, HSP90B1, PPP1R15A, ZEB1, COL5A2, RUNX1, ZMIZ1, LDHA, SEPTIN9, CD109, FBN1, DLG1,
LMNA, C1D, EGLN1, IQGAP1, SHB, CRIM1, CD44, PLOD2, LAMB1, SIPA1L3, SH3BP5, DIP2C, LAMC1, HNRNPU, ESYT2, RPL3, SLC22A23, AUTS2, YEATS2, SLC39A11, DTNA, LOC112694756, FMNL2, TMSB4X, RHOBTB3,
ANKRD11, L1CAM, HIVEP2, ADAM17, TIMP2, RAI1, DDIT4, ARHGAP12, DYNC1H1, NBAS, ANKRD33B, NAP1L1, MLLT10, MACF1, PRELID2, SBF2, ZNF292, COL6A2, SET, HELZ, ITGB1, AFDN, DENND5A, LRRFIP1, FNDC3B

Decreased expression (100):
GAPDH, HSPA5, TMSB10, IGFBP3, S100A10, CSTB, AHNAK, MT2A, MEIS2, TFPI, TPT1, UBC, MAP1B, SAMD9, ZBTB20, MX2, HLA-C, HLA-B, GLIS3, IFITM3, RSAD2, SLC38A1, RABGEF1, MT1X, VDAC1,
H3-3B, LY6E, FTL, IFI16, IFITM1, HSPB1, VCL, IFIH1, FTH1, NAV1, IARS1, ASH1L, CD99, RIGI, GNB1, FBXO11, S100A6, IER3, VMP1, RPL28, GOLGB1, MARCKS, PPIB, RPS24, TXNIP,
RPLP1, RAB7A, FNDC3A, ZC3HAV1, IRF2BP2, CANX, TMEM263, SP100, NPR2, DKK1, RPS15, SUCNR1, GNB4, RPL35A, ISG15, CAVIN1, TUBB, NIPBL, STAU1, GNAS, NUFIP2, HMGB1, BTG1, PARP14, YWHAB,
S100A9, ZSWIM6, ARPC2, CDK12, ANXA2, RRBP1, WARS1, LOX, RASAL2, CDK6, ANKHD1, BRIP1, PTMA, EGR1, SH3KBP1, SMC4, SAMD9L, PSMA2, TBCA, N4BP2L2, SAR1A, RPLP0, RPS6, RPS21, AP3B1
